Organism: Homo sapiens
Source: Enrichr library HDSigDB Human 2021
Set type: gene signatures collected for Huntington's disease research
Resource: https://www.hdinhd.org/

Genes (163):
BTBD1, UPK1B, SFT2D2, CHN2, CALM2, EBF3, HHEX, GAB1, ZNF691, PPP3CA, CCR5, CX3CR1, LIMS1, PAK1, PDLIM5, NFIA, HBEGF, RAB3IP, CDKN2AIP, KLHL9, GOLM1, TNRC6B, P2RY12, CALM3, NRARP,
ZNF606, SNN, CEP68, MYO1B, SAMSN1, GGTA1, IL17RA, ZCCHC14, CKB, GIMAP7, PPM1L, HPGD, TRIM2, STK17B, PPP1R2, TGFBR1, EPN2, RBBP6, MED26, RASGRP3, AMIGO1, KBTBD7, CEP170, BTBD3, GIMAP1,
CCR6, PRKAB1, TUBA1B, GMPR2, TUBB2A, ADRA2A, PTGER3, SLC35E3, ZNF329, SMPDL3B, PDLIM4, LRBA, PLPP6, SALL2, PELI2, SEMA6D, ETS1, ELMO1, TJP1, ZFP30, ITGA9, REEP5, ABCB4, CD164, ATP2C1,
SERINC3, GPRASP1, TSPYL6, KHDRBS3, BTG2, GNPDA2, ZFP37, SLC44A2, DOCK4, EBF1, MAPK14, NUMB, TXNIP, PARD3B, KCTD12, CDK5R1, IDH2, PLCL2, SEMA4B, ASB2, TMEM135, SALL1, GIMAP6, GNB4, RAB6B,
MICAL3, PPP1R2B, IVNS1ABP, HLF, ZC3H15, RRAS2, SLC2A5, PIGC, IL16, ELOC, CTTNBP2NL, MSRB2, FEZ2, P2RY13, ZNF597, NID2, BCL9L, ZMPSTE24, STK26, TSPYL1, TSPAN13, TUBB2B, SERPINF1, MBNL2, TRIM36,
SESN1, RNF167, CTNND2, KLF7, MKRN4P, RAB33B, RNASE4, TRIM65, MAGEE1, SLC24A3, TPPP, NFATC1, JAM2, MBNL1, PPP1R2P1, MKRN1, DUSP7, BBS9, ST3GAL6, TMEM263, CMTM6, CASK, AP3M2, MFNG, TDRKH,
TCF4, SLC40A1, DIP2B, TCF7L2, TUBA1A, SLCO2B1, KLHL7, PRKCE, PIP4K2A, JAM3, DDAH2, ARMC3, SLMAP

Gene list: Genes Down-Regulated In Mouse Microglia During Accelerated Aging PMID26001565
Study: PMID:26001565
